CPD003 PC3 24H-rifabutin-10.0
Homo sapiens, Enrichr library LINCS L1000 Chem Pert

Set type: genes differentially expressed after treatment with a drug or compound
Resource: https://clue.io/

Up-regulated or higher (146):
XBP1, HMOX1, RGS10, GAPDH, CRKL, TALDO1, NR0B2, ADAMTS8, PKLR, PTPN21, BIRC3, IL17RC, KCNA3, TOX4, ITCH, KAT8, PHKA1, BLTP2, HTR5A, ZKSCAN5, HUNK, GMNN, CYCS, MPZL1, SYNRG,
YRDC, NEU2, TM4SF1, CYP51A1, NUP210, PRPSAP2, PRKD3, CALU, CADM4, MARS1, WNT7A, AAK1, HAVCR1, INPP4A, RPA1, LDLRAP1, COPS7B, KCNA6, PLPBP, IGHMBP2, NPEPL1, IPO9, EXT1, CNPY2, NPRL3,
ARID4B, USP15, NOX4, ENSA, ETS1, NRXN3, CLINT1, KDM5B, CCDC86, ICOS, PIGF, DLD, ANKRD12, CCND1, TCF12, PEBP1, POU4F2, HSPG2, PPP3CB, DUSP6, GPATCH8, HNRNPA3, PLCE1, EDEM1, RREB1,
IDUA, GTPBP8, BRD3OS, PRPH, PDE4DIP, LIMK1, IGKC, ITGA5, OGFOD1, WASHC4, TANC2, KCNMA1, CDH3, IL22RA1, INPP5B, JUN, PPFIBP2, LMO4, DTX2, PWP1, ZWINT, ATXN2L, ASAP2, IL16, SHTN1,
PSMB1, UBR7, MIA2, BMAL1, RBKS, LSM14A, NFKBIB, MLEC, WSB2, INSL3, PRKCH, IBTK, CTTN, RAP1GDS1, ITGB1BP1, DTNA, TBX2, LILRB3, PRPF4, ADRA1A, REEP4, NR2E3, L1CAM, NR3C2, CYLD,
NOS2, HUS1, PPIA, COPS8, ATXN10, CASP1, CALD1, DDX42, H2BC8, IGF1R, NR3C1, HUWE1, TBC1D1, JMJD7, GRK6, ATP2B1, NRXN2, CFAP68, IREB2, TAOK2, SLC27A3

Down-regulated or lower (71):
- ESRRA (estrogen related receptor alpha)
- NPRL2 (NPR2 like, GATOR1 complex subunit)
- ADCK2 (aarF domain containing kinase 2)
- COL8A1 (collagen type VIII alpha 1 chain)
- RSRP1 (arginine and serine rich protein 1)
- CIB2 (calcium and integrin binding family member 2)
- RFNG (RFNG O-fucosylpeptide 3-beta-N-acetylglucosaminyltransferase)
- GATA3 (GATA binding protein 3)
- DEPDC5 (DEP domain containing 5, GATOR1 subcomplex subunit)
- BTBD7 (BTB domain containing 7)
- SLC25A16 (solute carrier family 25 member 16)
- DHRS12 (dehydrogenase/reductase 12)
- ALPK3 (alpha kinase 3)
- IKBKE (inhibitor of nuclear factor kappa B kinase subunit epsilon)
- TNFRSF4 (TNF receptor superfamily member 4)
- CCL18 (C-C motif chemokine ligand 18)
- ASMT (acetylserotonin O-methyltransferase)
- HROB (homologous recombination factor with OB-fold)
- BTC (betacellulin)
- HIKESHI (heat shock protein nuclear import factor hikeshi)
- CCR9 (C-C motif chemokine receptor 9)
- ARPC4 (actin related protein 2/3 complex subunit 4)
- AKR1C1 (aldo-keto reductase family 1 member C1)
- ATP9A (ATPase phospholipid transporting 9A)
- EHMT1 (euchromatic histone lysine methyltransferase 1)
- KPLCE (KPRP N-terminal and LCE C-terminal like protein)
- CFAP410 (cilia and flagella associated protein 410)
- ESS2 (ess-2 spliceosome associated protein)
- PSMC6 (proteasome 26S subunit, ATPase 6)
- GHITM (growth hormone inducible transmembrane protein)
- CCL5 (C-C motif chemokine ligand 5)
- FBXO38 (F-box protein 38)
- DENR (density regulated re-initiation and release factor)
- APOC4 (apolipoprotein C4)
- EEF1G (eukaryotic translation elongation factor 1 gamma)
- CYP1A1 (cytochrome P450 family 1 subfamily A member 1)
- DRAP1 (DR1 associated protein 1)
- DNAJC4 (DnaJ heat shock protein family (Hsp40) member C4)
- ARHGAP25 (Rho GTPase activating protein 25)
- ADCY2 (adenylate cyclase 2)
- SMARCA4 (SWI/SNF related BAF chromatin remodeling complex subunit ATPase 4)
- SBSPON (somatomedin B and thrombospondin type 1 domain containing)
- EVA1B (eva-1 homolog B)
- WDR26 (WD repeat domain 26)
- CAPRIN1 (cell cycle associated protein 1)
- GNG11 (G protein subunit gamma 11)
- SPX (spexin hormone)
- CPS1-IT1 (CPS1 intronic transcript 1)
- GABRA4 (gamma-aminobutyric acid type A receptor subunit alpha4)
- RAB27A (RAB27A, member RAS oncogene family)
- CHRNB1 (cholinergic receptor nicotinic beta 1 subunit)
- HCG4 (HLA complex group 4)
- ATXN7L1 (ataxin 7 like 1)
- BABAM2 (BRISC and BRCA1 A complex member 2)
- DHRS2 (dehydrogenase/reductase 2)
- GALR3 (galanin receptor 3)
- TLR4 (toll like receptor 4)
- CAPNS1 (calpain small subunit 1)
- DIAPH1 (diaphanous related formin 1)
- ZSCAN18 (zinc finger and SCAN domain containing 18)
- EID1 (EP300 interacting inhibitor of differentiation 1)
- ARRB2 (arrestin beta 2)
- CYFIP1 (cytoplasmic FMR1 interacting protein 1)
- CEP135 (centrosomal protein 135)
- HHEX (hematopoietically expressed homeobox)
- PDLIM1 (PDZ and LIM domain 1)
- HFE (homeostatic iron regulator)
- BRCA2 (BRCA2 DNA repair associated)
- ZNF91 (zinc finger protein 91)
- ASGR2 (asialoglycoprotein receptor 2)
- ABHD2 (abhydrolase domain containing 2, acylglycerol lipase)
